CPC019 MCF7 24H-BRD-K43226598-10.0
Homo sapiens, Enrichr library LINCS L1000 Chem Pert

Set type: genes differentially expressed after treatment with a drug or compound
Resource: https://clue.io/

Up-regulated or higher (60):
ABCA6, ABHD2, ACTL7A, ADARB1, ADH5, AKR1C3, AKT3, ALDH3B1, ALPG, AP3S2, ARTN, ASCL1, ATF7IP, ATP6V0E1, ATXN2L, BMAL1, BRD3OS, CCDC144A, CCDC15, CCNA2, CDC20, CHRNA2, CNDP2, DDX31, DICER1,
DPM2, DPT, DUSP22, EIF1AX, EIF3A, ESYT1, ETAA1, ETF1, FGFR4, FXR1, GAPDH, GART, GEMIN4, GHR, GPD2, GTF2H2B, GTPBP8, IL16, INVS, KCNA2, MAPKBP1, MARS1, MEST, MTCL1, NFIB,
NR0B1, NR0B2, PLS1, PTK2B, RASA1, RASGRF1, RNF34, TM4SF1, USP14, ZNF132

Down-regulated or lower (18):
- CCNC (cyclin C)
- APOC4 (apolipoprotein C4)
- KCNJ12 (potassium inwardly rectifying channel subfamily J member 12)
- KIF18B (kinesin family member 18B)
- BEX4 (brain expressed X-linked 4)
- ASGR2 (asialoglycoprotein receptor 2)
- ST7 (suppression of tumorigenicity 7)
- JMJD6 (jumonji domain containing 6, arginine demethylase and lysine hydroxylase)
- TFDP1 (transcription factor Dp-1)
- CHML (CHM like Rab escort protein)
- TGFBR2 (transforming growth factor beta receptor 2)
- EED (embryonic ectoderm development)
- CXCR3 (C-X-C motif chemokine receptor 3)
- FXYD3 (FXYD domain containing ion transport regulator 3)
- ERBB3 (erb-b2 receptor tyrosine kinase 3)
- BRCA2 (BRCA2 DNA repair associated)
- DUSP4 (dual specificity phosphatase 4)
- ANGPTL2 (angiopoietin like 2)
